Organism: Homo sapiens
Source: Harmonizome dataset Tahoe Therapeutics Tahoe 100M Perturbation Atlas
Set type: drug perturbation
Association: gene-drug perturbation associations by differential expression of gene following drug perturbation
Measurement: gene expression by RNA-seq

Increased expression (100):
- LDHA (lactate dehydrogenase A)
- FAT1 (FAT atypical cadherin 1)
- HSP90B1 (heat shock protein 90 beta family member 1)
- CEMIP (cell migration inducing hyaluronidase 1)
- MBNL1 (muscleblind like splicing regulator 1)
- PKM (pyruvate kinase M1/2)
- SPTAN1 (spectrin alpha, non-erythrocytic 1)
- PLEC (plectin)
- ZSWIM6 (zinc finger SWIM-type containing 6)
- DNAJC5 (DnaJ heat shock protein family (Hsp40) member C5)
- MYH9 (myosin heavy chain 9)
- INTS6 (integrator complex subunit 6)
- NPM1 (nucleophosmin 1)
- TPM3 (tropomyosin 3)
- PHLDA1 (pleckstrin homology like domain family A member 1)
- CALR (calreticulin)
- VCL (vinculin)
- APLP2 (amyloid beta precursor like protein 2)
- EXT1 (exostosin glycosyltransferase 1)
- RPS18 (ribosomal protein S18)
- HSP90AB1 (heat shock protein 90 alpha family class B member 1)
- MYL6 (myosin light chain 6)
- SLC2A1 (solute carrier family 2 member 1)
- RPS12 (ribosomal protein S12)
- NAB1 (NGFI-A binding protein 1)
- VEGFA (vascular endothelial growth factor A)
- PDLIM5 (PDZ and LIM domain 5)
- ERRFI1 (ERBB receptor feedback inhibitor 1)
- EGFR (epidermal growth factor receptor)
- SLCO1B3-SLCO1B7 (SLCO1B3-SLCO1B7 readthrough)
- MYO1E (myosin IE)
- HNRNPA2B1 (heterogeneous nuclear ribonucleoprotein A2/B1)
- GPRC5A (G protein-coupled receptor class C group 5 member A)
- HSPA5 (heat shock protein family A (Hsp70) member 5)
- CRIM1 (cysteine rich transmembrane BMP regulator 1)
- RPL3 (ribosomal protein L3)
- ATP2A2 (ATPase sarcoplasmic/endoplasmic reticulum Ca2+ transporting 2)
- MARCHF3 (membrane associated ring-CH-type finger 3)
- HIVEP2 (HIVEP zinc finger 2)
- EEF1G (eukaryotic translation elongation factor 1 gamma)
- MCL1 (MCL1 apoptosis regulator, BCL2 family member)
- DYNC1H1 (dynein cytoplasmic 1 heavy chain 1)
- SLC5A3 (solute carrier family 5 member 3)
- F3 (coagulation factor III, tissue factor)
- HERPUD1 (homocysteine inducible ER protein with ubiquitin like domain 1)
- PSD3 (pleckstrin and Sec7 domain containing 3)
- MPRIP (myosin phosphatase Rho interacting protein)
- POLR2A (RNA polymerase II subunit A)
- MRPS6 (mitochondrial ribosomal protein S6)
- TPM4 (tropomyosin 4)
- SEPTIN9 (septin 9)
- SIK3 (SIK family kinase 3)
- NCOR2 (nuclear receptor corepressor 2)
- EPB41L2 (erythrocyte membrane protein band 4.1 like 2)
- FBXO11 (F-box protein 11)
- LGR4 (leucine rich repeat containing G protein-coupled receptor 4)
- SUPT6H (SPT6 homolog, histone chaperone and transcription elongation factor)
- FAM120A (family with sequence similarity 120 member A)
- NRXN3 (neurexin 3)
- HSPA8 (heat shock protein family A (Hsp70) member 8)
- ATP2B1 (ATPase plasma membrane Ca2+ transporting 1)
- RNF217 (ring finger protein 217)
- NR4A1 (nuclear receptor subfamily 4 group A member 1)
- EIF4G1 (eukaryotic translation initiation factor 4 gamma 1)
- SFPQ (splicing factor proline and glutamine rich)
- TRAPPC9 (trafficking protein particle complex subunit 9)
- RPS2 (ribosomal protein S2)
- ABR (ABR activator of RhoGEF and GTPase)
- WWOX (WW domain containing oxidoreductase)
- JARID2 (jumonji and AT-rich interaction domain containing 2)
- RPS26 (ribosomal protein S26)
- SMAD3 (SMAD family member 3)
- UNC13B (unc-13 homolog B)
- NFAT5 (nuclear factor of activated T cells 5)
- PRR5L (proline rich 5 like)
- ABTB2 (ankyrin repeat and BTB domain containing 2)
- TTC19 (tetratricopeptide repeat domain 19)
- TNFRSF21 (TNF receptor superfamily member 21)
- STPG4 (sperm-tail PG-rich repeat containing 4)
- HUWE1 (HECT, UBA and WWE domain containing E3 ubiquitin protein ligase 1)
- CATSPERB (catsper channel auxiliary subunit beta)
- TPM1 (tropomyosin 1)
- FOSB (FosB proto-oncogene, AP-1 transcription factor subunit)
- FLNA (filamin A)
- DNAJB11 (DnaJ heat shock protein family (Hsp40) member B11)
- PDIA4 (protein disulfide isomerase family A member 4)
- RYBP (RING1 and YY1 binding protein)
- SQSTM1 (sequestosome 1)
- NCEH1 (neutral cholesterol ester hydrolase 1)
- CAPRIN2 (caprin family member 2)
- P4HB (prolyl 4-hydroxylase subunit beta)
- CANX (calnexin)
- DNAJB6 (DnaJ heat shock protein family (Hsp40) member B6)
- MYO18A (myosin XVIIIA)
- ADGRV1 (adhesion G protein-coupled receptor V1)
- SAMD4A (sterile alpha motif domain containing 4A)
- ARGLU1 (arginine and glutamate rich 1)
- PPP1R15A (protein phosphatase 1 regulatory subunit 15A)
- OSBPL10 (oxysterol binding protein like 10)
- IFRD1 (interferon related developmental regulator 1)

Decreased expression (100):
GAPDH, TMSB10, TPT1, NPSR1, ATP1B1, PTMA, RPL34, RPS6, CD55, EPCAM, ACTG1, RPLP0, RPL35A, S100A6, ANXA2, RPS21, H1-0, GOLGA4, GCC2, RPL12, LRRFIP1, GPHN, EIF1, PTPRR, RPS24,
PPP2R2A, DSG2, ITGA6, HMGB1, ALCAM, RPL8, S100A10, RPS8, NCOR1, KRT18, RPL11, DEK, RPLP1, RPL19, RPL26, TFF3, SLC7A11, SNX9, NUCKS1, PNISR, PERP, PIGR, P4HA1, ZNF292, SBF2,
RPLP2, CD2AP, RPS19, FERMT1, RAB1A, PPARG, MYL12B, IRF2BP2, KIF5B, MDM2, RPS23, LAMA4, TAX1BP1, THOC2, PABPC1, SERPINB1, TFF1, KDM3A, CLTC, RPL5, TNS4, MUC6, CALM2, HSPD1, TXNIP,
RBM25, NFIA, DLG1, TPI1, NDRG1, ANTXR2, EIF4A1, RPL32, KRT19, NALF1, CCNI, ARHGAP32, RBM39, HMGA1, YWHAZ, LMNA, ATP5F1B, TAF1D, RPS13, KLK10, RSL1D1, BCAT1, ESYT2, CBX3, ARHGAP5

Gene set: 8-Hydroxyquinoline_LS 180
8-Hydroxyquinoline perturbation in LS 180 cell line (Tahoe Therapeutics)
